# CPC004 A375 6H-ouabain-10.0

Organism: Homo sapiens
Source: Enrichr library LINCS L1000 Chem Pert
Set type: genes differentially expressed after treatment with a drug or compound
Resource: https://clue.io/

Up-regulated or higher (52):
- PRPF18 (pre-mRNA processing factor 18)
- ZNF783 (zinc finger protein 783)
- BAHCC1 (BAH domain and coiled-coil containing 1)
- KLK13 (kallikrein related peptidase 13)
- CCDC59 (coiled-coil domain containing 59)
- ITCH (itchy E3 ubiquitin protein ligase)
- ACSF2 (acyl-CoA synthetase family member 2)
- HAVCR1 (hepatitis A virus cellular receptor 1)
- ADCK2 (aarF domain containing kinase 2)
- NRF1 (nuclear respiratory factor 1)
- C11orf71 (chromosome 11 open reading frame 71)
- ATAD2 (ATPase family AAA domain containing 2)
- WSB1 (WD repeat and SOCS box containing 1)
- PPP1CA (protein phosphatase 1 catalytic subunit alpha)
- ZNHIT2 (zinc finger HIT-type containing 2)
- NR0B1 (nuclear receptor subfamily 0 group B member 1)
- APOE (apolipoprotein E)
- UTP14A (UTP14A small subunit processome component)
- LAP3 (leucine aminopeptidase 3)
- ABI2 (abl interactor 2)
- PGRMC1 (progesterone receptor membrane component 1)
- JPT2 (Jupiter microtubule associated homolog 2)
- NFIB (nuclear factor I B)
- BMP3 (bone morphogenetic protein 3)
- ALOX5AP (arachidonate 5-lipoxygenase activating protein)
- NR0B2 (nuclear receptor subfamily 0 group B member 2)
- CYP51A1 (cytochrome P450 family 51 subfamily A member 1)
- EPS15 (epidermal growth factor receptor pathway substrate 15)
- TBC1D1 (TBC1 domain family member 1)
- KCND3 (potassium voltage-gated channel subfamily D member 3)
- CDC14B (cell division cycle 14B)
- ABCA4 (ATP binding cassette subfamily A member 4)
- DTNA (dystrobrevin alpha)
- SMYD3 (SET and MYND domain containing 3)
- TLCD3A (TLC domain containing 3A)
- TADA3 (transcriptional adaptor 3)
- APMAP (adipocyte plasma membrane associated protein)
- TAF1A (TATA-box binding protein associated factor, RNA polymerase I subunit A)
- PRCP (prolylcarboxypeptidase)
- ZNF79 (zinc finger protein 79)
- ZNHIT6 (zinc finger HIT-type containing 6)
- HTR5A (5-hydroxytryptamine receptor 5A)
- DPM2 (dolichyl-phosphate mannosyltransferase subunit 2, regulatory)
- CGA (glycoprotein hormones, alpha polypeptide)
- C6orf62 (chromosome 6 open reading frame 62)
- DTNB (dystrobrevin beta)
- AASS (aminoadipate-semialdehyde synthase)
- H2AC11 (H2A clustered histone 11)
- NR4A3 (nuclear receptor subfamily 4 group A member 3)
- AMDHD2 (amidohydrolase domain containing 2)
- CCND2 (cyclin D2)
- RAD50 (RAD50 double strand break repair protein)

Down-regulated or lower (51):
TNFRSF4 OXA1L LYRM1 COL18A1 HTR3A ATXN7L1 DMAC2L FBXL6 CD55 AKR1C1 HEG1 HSPH1 DDR1 HOXA10 PRR5 BNIP3L BLVRA BEX4 MELK CTSD CLEC4M CPOX PIK3C2B HADHA CHIC2
RNMT DCAF7 EHD1 BHLHE40 PSMB10 ADAM28 EIF1AX TMCO1 CENPM TRAM2 DRAM1 PPP2R5D NREP SKIC2 ALPK3 FAT1 ARID4B BSPRY CENPC BCR DOCK9 IGF2R IGFBP1 CLDN7 ANO10
EML3
